crotamiton-4628
Homo sapiens, Harmonizome dataset CMAP Signatures of Differentially Expressed Genes for Small Molecules

Set type: small molecule perturbation
Association: gene-small molecule associations by differential expression of gene following small molecule perturbation
Measurement: gene expression by microarray

Increased expression (98):
- PRPF31 (pre-mRNA processing factor 31)
- TUBGCP2 (tubulin gamma complex component 2)
- BEX1 (brain expressed X-linked 1)
- LRRC1 (leucine rich repeat containing 1)
- SIGLEC8 (sialic acid binding Ig like lectin 8)
- XYLB (xylulokinase)
- HSD17B8 (hydroxysteroid 17-beta dehydrogenase 8)
- SYCP2 (synaptonemal complex protein 2)
- DDR1-DT (DDR1 divergent transcript)
- ZNF219 (zinc finger protein 219)
- PDGFA (platelet derived growth factor subunit A)
- FAM163A (family with sequence similarity 163 member A)
- LMO7 (LIM domain 7)
- OTULINL (OTU deubiquitinase with linear linkage specificity like)
- IBA57 (iron-sulfur cluster assembly factor IBA57)
- GALNT3 (polypeptide N-acetylgalactosaminyltransferase 3)
- HERC4 (HECT and RLD domain containing E3 ubiquitin protein ligase 4)
- NPR1 (natriuretic peptide receptor 1)
- VPS13A (vacuolar protein sorting 13 homolog A)
- DTNA (dystrobrevin alpha)
- ABCB9 (ATP binding cassette subfamily B member 9)
- C1QL1 (complement C1q like 1)
- CDC14A (cell division cycle 14A)
- LIG3 (DNA ligase 3)
- NLE1 (notchless homolog 1)
- ZNF771 (zinc finger protein 771)
- MSC (musculin)
- POM121 (POM121 transmembrane nucleoporin)
- IL36G (interleukin 36 gamma)
- EYA4 (EYA transcriptional coactivator and phosphatase 4)
- CLMN (calmin)
- IL11 (interleukin 11)
- PKD2L1 (polycystin 2 like 1, transient receptor potential cation channel)
- HKDC1 (hexokinase domain containing 1)
- RPL23AP32 (ribosomal protein L23a pseudogene 32)
- RETREG1 (reticulophagy regulator 1)
- HIC2 (HIC ZBTB transcriptional repressor 2)
- PARP8 (poly(ADP-ribose) polymerase family member 8)
- EXO5 (exonuclease 5)
- HSPA6 (heat shock protein family A (Hsp70) member 6)
- KYNU (kynureninase)
- EGFL7 (EGF like domain multiple 7)
- KCNE2 (potassium voltage-gated channel subfamily E regulatory subunit 2)
- BCL6 (BCL6 transcription repressor)
- SIDT2 (SID1 transmembrane family member 2)
- KCNH6 (potassium voltage-gated channel subfamily H member 6)
- SYCE1L (synaptonemal complex central element protein 1 like)
- GPR50 (G protein-coupled receptor 50)
- DDX11 (DEAD/H-box helicase 11)
- VWA5A (von Willebrand factor A domain containing 5A)
- HR (HR lysine demethylase and nuclear receptor corepressor)
- CAMK4 (calcium/calmodulin dependent protein kinase IV)
- P2RX1 (purinergic receptor P2X 1)
- GPSM3 (G protein signaling modulator 3)
- MYH11 (myosin heavy chain 11)
- SELL (selectin L)
- DNAAF1 (dynein axonemal assembly factor 1)
- GPR22 (G protein-coupled receptor 22)
- KCNE1 (potassium voltage-gated channel subfamily E regulatory subunit 1)
- ACTA1 (actin alpha 1, skeletal muscle)
- HBE1 (hemoglobin subunit epsilon 1)
- SEMG2 (semenogelin 2)
- TGS1 (trimethylguanosine synthase 1)
- SENP3 (SUMO specific peptidase 3)
- CLCA2 (chloride channel accessory 2)
- SHH (sonic hedgehog signaling molecule)
- STAT5B (signal transducer and activator of transcription 5B)
- SLC25A21 (solute carrier family 25 member 21)
- PCDHA5 (protocadherin alpha 5)
- SETD1A (SET domain containing 1A, histone lysine methyltransferase)
- ARHGAP35 (Rho GTPase activating protein 35)
- AGMAT (agmatinase (putative))
- RANBP1 (RAN binding protein 1)
- PDE11A (phosphodiesterase 11A)
- HFE (homeostatic iron regulator)
- TPM3 (tropomyosin 3)
- ZNF467 (zinc finger protein 467)
- GNAL (G protein subunit alpha L)
- PMFBP1 (polyamine modulated factor 1 binding protein 1)
- ZNF280B (zinc finger protein 280B)
- AP2A2 (adaptor related protein complex 2 subunit alpha 2)
- SH3TC1 (SH3 domain and tetratricopeptide repeats 1)
- TSSK2 (testis specific serine kinase 2)
- MRM1 (mitochondrial rRNA methyltransferase 1)
- RPS6KB1 (ribosomal protein S6 kinase B1)
- SPRR1A (small proline rich protein 1A)
- LCAT (lecithin-cholesterol acyltransferase)
- NF1 (neurofibromin 1)
- ZFPL1 (zinc finger protein like 1)
- PPP4R4 (protein phosphatase 4 regulatory subunit 4)
- VIPR2 (vasoactive intestinal peptide receptor 2)
- TSBP1 (testis expressed basic protein 1)
- SPEF1 (sperm flagellar and cilia associated 1)
- RASGRF1 (Ras protein specific guanine nucleotide releasing factor 1)
- SARM1 (sterile alpha and TIR motif containing 1)
- ACSBG1 (acyl-CoA synthetase bubblegum family member 1)
- EGR2 (early growth response 2)
- ZCCHC4 (zinc finger CCHC-type containing 4)

Decreased expression (98):
- EN1 (engrailed homeobox 1)
- EN2 (engrailed homeobox 2)
- ZNF442 (zinc finger protein 442)
- USP27X (ubiquitin specific peptidase 27 X-linked)
- SOX30 (SRY-box transcription factor 30)
- GMPR (guanosine monophosphate reductase)
- MITF (melanocyte inducing transcription factor)
- NR1H4 (nuclear receptor subfamily 1 group H member 4)
- ABL2 (ABL proto-oncogene 2, non-receptor tyrosine kinase)
- NNAT (neuronatin)
- GRAMD1C (GRAM domain containing 1C)
- CARD9 (caspase recruitment domain family member 9)
- TXLNG (taxilin gamma)
- SCUBE3 (signal peptide, CUB domain and EGF like domain containing 3)
- ABCB8 (ATP binding cassette subfamily B member 8)
- FGF6 (fibroblast growth factor 6)
- SLC25A40 (solute carrier family 25 member 40)
- BTF3P12 (basic transcription factor 3 pseudogene 12)
- DNM3 (dynamin 3)
- H3C3 (H3 clustered histone 3)
- ZNF286A (zinc finger protein 286A)
- PLXNB3 (plexin B3)
- SNAPC2 (small nuclear RNA activating complex polypeptide 2)
- SIRT2 (sirtuin 2)
- ZNF254 (zinc finger protein 254)
- ALKBH4 (alkB homolog 4, lysine demethylase)
- HOXB9 (homeobox B9)
- MACO1 (macoilin 1)
- RAB27B (RAB27B, member RAS oncogene family)
- USB1 (U6 snRNA biogenesis phosphodiesterase 1)
- KCNF1 (potassium voltage-gated channel modifier subfamily F member 1)
- RIMBP2 (RIMS binding protein 2)
- SCN1B (sodium voltage-gated channel beta subunit 1)
- FBRS (fibrosin)
- LY6D (lymphocyte antigen 6 family member D)
- IFIT2 (interferon induced protein with tetratricopeptide repeats 2)
- IQSEC2 (IQ motif and Sec7 domain ArfGEF 2)
- FRMPD1 (FERM and PDZ domain containing 1)
- SPINK1 (serine peptidase inhibitor Kazal type 1)
- ADAMTS3 (ADAM metallopeptidase with thrombospondin type 1 motif 3)
- C1orf159 (chromosome 1 open reading frame 159)
- MYLK (myosin light chain kinase)
- TSPAN2 (tetraspanin 2)
- CD72 (CD72 molecule)
- ICOS (inducible T cell costimulator)
- TIMM50 (translocase of inner mitochondrial membrane 50)
- P2RY6 (pyrimidinergic receptor P2Y6)
- CCNO (cyclin O)
- ATP1A3 (ATPase Na+/K+ transporting subunit alpha 3)
- IL32 (interleukin 32)
- DTX2 (deltex E3 ubiquitin ligase 2)
- PTTG2 (pituitary tumor-transforming 2)
- FA2H (fatty acid 2-hydroxylase)
- CINP (cyclin dependent kinase 2 interacting protein)
- FRS3 (fibroblast growth factor receptor substrate 3)
- SARS2 (seryl-tRNA synthetase 2, mitochondrial)
- ZNF253 (zinc finger protein 253)
- SOX21 (SRY-box transcription factor 21)
- H1-3 (H1.3 linker histone, cluster member)
- CST1 (cystatin SN)
- NEUROD1 (neuronal differentiation 1)
- TAF15 (TATA-box binding protein associated factor 15)
- ERAP2 (endoplasmic reticulum aminopeptidase 2)
- NSUN6 (NOP2/Sun RNA methyltransferase 6)
- EHF (ETS homologous factor)
- IRF1 (interferon regulatory factor 1)
- ZNF747 (zinc finger protein 747)
- ZNF208 (zinc finger protein 208)
- CEP112 (centrosomal protein 112)
- PWAR5 (Prader Willi/Angelman region RNA 5)
- CISH (cytokine inducible SH2 containing protein)
- KRT31 (keratin 31)
- AMT (aminomethyltransferase)
- GABARAPL1 (GABA type A receptor associated protein like 1)
- NUPR1 (nuclear protein 1, transcriptional regulator)
- ZNF197 (zinc finger protein 197)
- SYNGR3 (synaptogyrin 3)
- HOXA1 (homeobox A1)
- TBC1D8B (TBC1 domain family member 8B)
- FILIP1L (filamin A interacting protein 1 like)
- H2AC14 (H2A clustered histone 14)
- BAG4 (BAG cochaperone 4)
- LHX6 (LIM homeobox 6)
- ALS2CL (ALS2 C-terminal like)
- CNR2 (cannabinoid receptor 2)
- FURIN (furin, paired basic amino acid cleaving enzyme)
- PAIP2B (poly(A) binding protein interacting protein 2B)
- PIGZ (phosphatidylinositol glycan anchor biosynthesis class Z (Gwada blood group))
- NAPG (NSF attachment protein gamma)
- DNAJC28 (DnaJ heat shock protein family (Hsp40) member C28)
- PDE12 (phosphodiesterase 12)
- PTPN18 (protein tyrosine phosphatase non-receptor type 18)
- HRH2 (histamine receptor H2)
- IL11RA (interleukin 11 receptor subunit alpha)
- ECM1 (extracellular matrix protein 1)
- TRMT9B (tRNA methyltransferase 9B (putative))
- RUNDC3B (RUN domain containing 3B)
- DNAI4 (dynein axonemal intermediate chain 4)
